# PLAGL2 OE MOUSE GSE21143 CREEDSID GENE 2546

Organism: Mus musculus
Source: Enrichr library TF Perturbations Followed by Expression
Set type: genes differentially expressed after knockdown, knockout, mutation or overexpression of the named gene
Resource: http://www.ncbi.nlm.nih.gov/geo/

Up-regulated or higher (372):
Abca1, Abhd12, Abhd3, Abhd8, Acaa2, Acat1, Acsbg1, Acsl6, Adgrb1, Adgrb2, Adgrg1, Akr1a1, Amfr, Ampd2, Ampd3, Anp32b, Anxa5, Ap3s1, Aplp1, Apoe, Arf4, Arfip1, Arl2bp, Atp1a1, Atp5f1b,
Atp5mf, Atp5mk, Atp5pb, Atp5pd, Atp5pf, Atp6v0c, Atp6v0d1, Atp6v0e, Basp1, Bcan, Btf3, Cacng4, Cacybp, Cadm1, Calm1, Calm2, Calr, Capza1, Cat, Cbfb, Cbx6, Ccdc136, Ccnd1, Ccnd2, Ccnd3,
Cct2, Cct7, Cd9, Cdc42se2, Cdh11, Cdh2, Cdk1, Cdk2ap1, Cdk4, Cdkn1c, Cfap36, Chtop, Ckb, Clu, Cops9, Coro2b, Cox5a, Cox6a1, Cox6b1, Cox7a2, Cox8a, Cryba1, Cspg5, Ctbp1, Ctnnb1,
Ctnnd2, Cul7, Cyfip2, Cyp46a1, Dbp, Ddr1, Dhx15, Dlk1, Dll3, Dlx1, Dlx2, Dnaja1, Dnajc9, Dpysl2, Efhd1, Ehmt2, Eif3i, Eif4a2, Eif4g2, Elovl5, Emc3, Ephb1, Fabp5, Fam171b, Fasn,
Fat1, Fbxo2, Fgfbp3, Fmnl2, Foxg1, Fstl1, Fth1, Fyn, Fzd2, Fzd9, Galnt2, Gamt, Gdi2, Gdpd2, Ghitm, Glul, Gnai2, Gnb2, Golga7, Golm1, Gpc1, Gpm6a, Gpr162, Gpr17, Grm4,
Gsn, H19, H2ax, H2az1, H2bc4, H3f3a, Hadhb, Hes6, Hmgb3, Hmgcs1, Hmgn1, Hmgn3, Hnrnpa2b1, Hnrnpab, Hnrnph2, Hnrnpk, Hnrnpu, Hsbp1, Hsf4, Hsp90b1, Hspa8, Hspb6, Hspd1, Hspe1, Id4,
Idh2, Idh3g, Igdcc4, Igf2, Igfbp5, Insm1, Islr, Itgb5, Itm2c, Kcne5, Kcnh2, Kcnj10, Klhl7, Kpna2, Lcat, Ldb1, Ldlrad3, Lratd1, Lrrc58, Maged2, Mat2a, Matr3, Mcm2, Mdh2, Meg3,
Mest, Mettl9, Mff, Mfge8, Miat, Midn, Mn1, Morf4l1, Morf4l2, Pfn2, Mrfap1, Msi1, Mtch1, Ndfip1, Ndrg4, Ndufa13, Ndufa2, Ndufa9, Ndufb11, Ndufb5, Ndufb7, Ndufc1, Ndufv2, Nedd4, Nes,
Nherf1, Nme1, Nme2, Nnat, Notch1, Notch3, Nptn, NR1I4, Nrep, Nsfl1c, Nsmce4a, Nt5dc2, Nudt3, Nup93, Nutf2, Oaz1, Odc1, Olig1, Id3, Paip2, Pak3, Pcbp1, Pcna, Pcyox1, Pdcd4,
Pde1b, Pdgfrb, Pdha1, Pgam1, Pgk1, Pik3r3, Plagl1, Plin2, Pls3, Pnrc2, Ppia, Ppm1g, Prdx1, Prdx5, Prex1, Prkaca, Psat1, Psd2, Psma2, Psma4, Psma5, Psmb3, Psmb4, Psmb5, Psmb7,
Psmc3, Ptges3, Ptma, Ptn, Ptp4a2, Ptprz1, Pmp22, Rab11a, Rab1a, Rab5a, Rad21, Ran, Ranbp1, Ranbp9, Rap1gap, Rbbp7, Rcn2, Reln, Rheb, Rlbp1, Rnd2, Rnf145, Rpl11, Rpl13, Rpl22,
Rpl24, Rpl27, Rpl27a, Rpl32, Rpl34, Rpl35, Rpl35a, Rpl36, Rpl36a, Rpl37a, Rpl38, Rplp1, Rplp2, Rpn1, Rps10, Rps13, Rps17, Rps21, Rps24, Rps26, Rps27a, Rps27l, Rps29, Rps7, Rps8,
Rpsa, Rrm2, Rtn2, Rtn3, S100a16, Sar1b, Saraf, Sdhc, Sem1, Septin7, Sesn3, Sfr1, Sfrp1, Sfrp2, Sfxn5, Slc20a1, Slc22a23, Slc25a4, Slc38a3, Slc48a1, Snrpd2, Snrpe, Snrpg, Acat2, Sox2,
Sox3, Sptan1, Srsf5, Srsf9, Ssr3, Stt3b, Sub1, Sumo1, Sumo2, Syt11, Tacc2, Tbca, Me1, Thbs3, Tjp1, Tma7, Tmco1, Tnc, Tomm6, Tox2, Tox3, Trim28, Tspan14, Tspan7, Ttyh1,
Ttyh3, Tuba1a, Tubb2b, Tvp23b, Ubc, Ube2h, Ubl3, Ubqln2, Ugt1a10, Uqcc2, Uqcr11, Uqcrfs1, Uqcrh, Vbp1, Vcp, Vdac2, Wnt7b, Wsb1, Ybx1, Ywhae, Ywhaq, Ywhaz

Down-regulated or lower (172):
Abhd4, Grn, Tmsb10, Bsg, Laptm4a, S1pr3, Slc38a1, Npc2, Egr1, Timp3, Slc16a1, Ndrg2, Capns1, Fez1, Arhgef26, Mycn, Hcfc1r1, Cnn3, Cpe, Mlc1, Padi2, Slc25a23, Actb, Ldha, Grina,
Id1, Cotl1, Fos, Tmem176b, Rpl3, Sfxn1, Pfn1, Jun, Serpinh1, Sparcl1, Dhrs1, A2m, Ncald, Atp5f1d, Mgll, Msrb1, Plekhb1, Map1lc3a, Tsc22d1, Rps14, Aco2, Cst3, Slc3a2, Rhob, Pcolce2,
Zfp36, Psap, Ednrb, Ptms, Aldh1a1, Cfl1, Pygb, Agt, Ppme1, Cyb5a, Lgmn, Pcdhga10, Gm2a, Rpl41, S100a10, Igsf11, Phgdh, Pxdn, Myadm, Rpl18a, Prdx6, Cryab, Tril, Nbl1, Polr2k,
Cd81, Pla2g7, Kcna6, Csrp1, Gpm6b, Rgma, Npdc1, Sdc4, Rps23, Arhgef4, Gfap, Ndufv3, Glud1, Rpl7a, Mmd2, Tmsb4x, Plat, Junb, Fxyd1, Tst, Gapdh, Zfp36l1, Tmem50a, Gpx1, Pkm,
Pigq, Sparc, MT2A, Actg1, Ldhb, Klhl25, Ifitm3, Slc5a3, Rpl13a, Tpt1, Aldoc, Emp2, Cadm4, Lhfpl6, Slc6a9, Ndufa1, C1ql1, Tuba1b, Scrg1, Mxra8, Eef2, Tsc22d4, Myo10, Myl6, Kctd17,
Oat, Ier2, Ywhah, Aqp4, Plod1, S100a11, Fam234a, Ank1, Lxn, Cntn1, Mif, Selenop, Gpx4, Entpd2, Mt3, Mgst1, Tnfrsf21, Uba52, C4b, Lamp1, Eef1a1, Pebp1, Lamp2, Slc6a8, Fabp7,
Metrn, Hopx, Skap2, Itga6, Itm2b, Ifi27, Ctsb, Cd109, Plce1, Atp1a2, Rpl4, Scpep1, Mrps6, Serpine2, Selenow, Ntsr2, Reep5, Rpl23a, Tspan4, Atp1b2, Gja1, Rpl10

Study: GSE21143
